FAM89A
Homo sapiens, Harmonizome dataset LINCS L1000 CMAP CRISPR Knockout Consensus Signatures

family with sequence similarity 89 member A (NCBI Entrez Gene Database, 375061)

Link: https://ncbi.nlm.nih.gov/gene/375061
Set type: gene perturbation
Association: gene-gene associations by differential expression of gene A following perturbation of gene B
Measurement: gene expression by L1000 assay

Increased expression (250):
NVL, RAD23B, CA2, CD55, SLC1A1, CAPN3, SHTN1, RELB, CA12, PAN2, RNF167, LEF1, CST1, TNFSF10, CCR7, PDZK1IP1, CNPY3, LGALS2, GZMK, IVNS1ABP, CNIH4, EIF5, TARP, DNAJA3, PHLDA2,
MYO6, SERPINB2, HTATIP2, ERBB3, CXCL10, NKG7, AHNAK, SLPI, TACSTD2, H2BC5, IFI44L, GCH1, SNHG32, PHLDA1, S100A10, KYNU, PTP4A1, ARPP19, SCEL, PLAAT3, TNFAIP2, DUSP14, ADO, STAT1, MVP,
HAL, BIRC3, CCNB1IP1, GAB2, NEAT1, CD8A, SPRR1B, CCL5, MET, ST3GAL6, PDZK1, ZDHHC11, PLK2, SPRR2B, KRT10, TNFAIP3, TAGLN2, S100A12, SHROOM2, DSG1, CALML5, LY6D, BPHL, RHCG, RAB9A,
IL32, POLDIP2, FBXO28, MUC5B, TDRD7, CITED2, AMDHD2, FGFR1, TRAF1, GZMA, PIEZO1, KRT14, RETREG1, NAGK, B4GALT4, BST2, PILRB, ABLIM1, PGGHG, TNFRSF12A, KRT1, CRYAB, CNPY2, NMD3, CTSV,
OAS2, ITPRID2, LTF, PAK1, KRT16, SMPDL3A, CASP7, CXCL11, ATP6V1D, RAB17, NSA2, PFKP, LYPD3, EFNA1, LCP1, MRPS33, PNN, OAS1, RAB38, LRRC1, TCN1, HOXB7, MOCOS, SLC7A7, SLC39A6,
DNAJB2, PLAAT4, SLC31A2, GANAB, MYC, DUSP10, PTER, CDK7, LCN2, HMOX1, FSCN1, SPOCK2, FADD, CRCT1, CHMP5, CRIP1, EDF1, CST4, MLPH, TYMP, PSAP, NRBF2, SLC19A2, STK10, FZD7,
KRT17, CORO1C, DLD, RCHY1, CLDND1, DSP, COCH, TMEM45A, SEMA4D, PRKCSH, KLK11, GADD45G, SLC39A8, MCL1, RPL36, ATP6V1G1, COX17, ELP1, DIAPH1, ALDH8A1, S100A11, FSTL3, PI3, CDKN1A, IRF7,
YME1L1, HSPB8, SEC61B, NSUN5P1, CXCL9, EZR, EHHADH, ITGA3, FHL2, TPD52L1, TMEM230, TGM1, ECPAS, LAMC2, MYRF, ATF3, RNH1, CDK18, WDR26, IFI27, NSG1, FCMR, KRT6A, MAP7, MACF1,
RIOK3, GM2A, COPS2, MMP11, PLIN2, DEGS1, STXBP2, PPP6C, OAS3, FOSL1, WAC, YBX3, DNAJA1, KLK10, HSPA1A, DSTN, CLDN1, IVL, PRPF4, IL2RB, PIN4, INPPL1, CD3E, ABCC3, ITK,
DAPK1, PERP, MICAL1, SULT2B1, KLRK1, F2RL1, RGS10, KLF4, URM1, CLNS1A, TCIM, TNFRSF10B, HSP90AA1, ARHGEF18, GLRX, SPTSSA, PAWR, BAG3, IFIT1, CAPN2, BCL11B, SERPINB1, S100A2, KRT6B, GJB1

Decreased expression (246):
SSBP2, CYP1B1, IGFBP5, LYZ, VTCN1, RNASE1, ZNF423, TMT1A, PDGFRL, IDH2, KRT19, AKR1C3, CPE, GET1, FHL1, LEPR, STAT3, PROM1, PDGFRA, SELENOP, GSTM3, IL1R1, EFNB2, TRPS1, PDE8B,
PKIA, OGN, DOK5, ALCAM, ID1, ELN, CHI3L1, AKR1C2, DLK1, ZNF652, PLPP3, NTRK2, LYVE1, PPP1R3C, DPYD, MAGEA3, G0S2, TNNT1, DCN, ANPEP, CRABP1, FRZB, OLFM4, TIMM22, UGDH,
PTN, CCNF, CLU, AGPAT5, PCOLCE2, SPOCK1, SLC24A3, DPYSL2, LMO3, ISYNA1, CFD, SLC5A6, FABP6, SGCE, SRGN, RFC5, PBX1, EFR3A, COL1A2, SRPX, GPNMB, COL6A3, SELENBP1, CXCL12, TBL1XR1,
MLF1, HBB, TRIP13, PNMA8A, COL3A1, DEFA5, LRRC17, PDIA4, MSANTD2, ADH1B, NR2F1, COLEC12, IL17RB, RTN2, AKR1C1, DPYSL3, IFT57, MAP1A, PLTP, FABP4, PCP4, CYP4B1, ZBTB16, PPP1CB, ADIRF,
PCOLCE, EFEMP1, TXNDC9, COL14A1, CADM1, ASPN, NCAM1, TAF5, SEMA3C, ARMCX2, HELLS, INSIG1, FKBP1B, ZC2HC1A, MECOM, C14orf132, GINS2, MAOA, GNAS, KRT15, OLFML3, LGR5, PRKD3, KIF11, FGFR2,
MUC16, AKR7A2, CLDN3, NFATC3, SDC2, PAK1IP1, PAFAH1B1, AHCY, SOX9, ADARB1, PID1, IGFBP2, EFHC2, MMP1, OLFM1, MFAP5, COG7, CD200, SYNM, VEGFD, ANP32E, PTGS2, PTGER4, MT1E, B4GALT5,
PFN2, DNAAF5, EDNRA, CRABP2, GARS1, JCHAIN, RTN1, MFAP4, PHTF2, FKBP14, CPNE1, PAPSS1, PRKX, DSCC1, TOX, CHRDL1, GNA11, BEX1, SALL2, PDE2A, MB, MYBL2, TMEM47, CCL2, CLIP3,
TMEM231, EIF1AY, HNRNPA0, HEPH, STT3A, GABRP, CYRIA, POGLUT2, GNG11, MMP3, USP13, ITGA8, NFAT5, EIF5A, PCDH9, DPT, PLCB1, CPA3, MXRA7, BIRC5, NOVA1, TFPI, RAD51AP1, FOXK2, TULP3,
RELN, LRIG1, FST, CSTPP1, PTPN4, SGCG, NBEA, MRTFB, ENPP1, GAS1, MBOAT7, ZW10, PTGIS, DAXX, AURKB, EFNB3, PLPP1, SNTB2, ANGPT1, NDRG3, PTPRN2, ELOVL6, PNOC, POSTN, DEK,
ORM1, WDR19, LDB2, CBX6, TSPYL5, FOXJ1, CEP170, TENT4A, SLC16A5, FKBP5, EFHC1, BRCA1, REG3A, MAPK13, CLIC2, POLR2I, NF2, HS3ST2, CDH11, NME5, NFATC1
